Gene set: CPC005 A549 6H-homatropine hydrobromide (r,s)-10.0
Species: Homo sapiens
Database: Enrichr library LINCS L1000 Chem Pert
Set type: genes differentially expressed after treatment with a drug or compound
Resource: https://clue.io/

Up-regulated or higher (24):
AAK1 ACKR4 AP3S2 ASS1 BIRC5 C2CD5 CAPNS1 CD80 CDHR1 CENPS CGGBP1 CTBP2 DYNLL1 ERAP1 GNAS GRID2 HSPA13 KAT6B LARP1 LHFPL6 MAPKBP1 PRDX6 SGF29 TLE1

Down-regulated or lower (45):
- ACAA2 (acetyl-CoA acyltransferase 2)
- ACO2 (aconitase 2)
- ADAM17 (ADAM metallopeptidase domain 17)
- APMAP (adipocyte plasma membrane associated protein)
- ATP6V0A1 (ATPase H+ transporting V0 subunit a1)
- ATP6V1E1 (ATPase H+ transporting V1 subunit E1)
- ATRX (ATRX chromatin remodeler)
- BCKDHB (branched chain keto acid dehydrogenase E1 subunit beta)
- CALY (calcyon neuron specific vesicular protein)
- CCDC25 (coiled-coil domain containing 25)
- CCL5 (C-C motif chemokine ligand 5)
- CD320 (CD320 molecule)
- CETN1 (centrin 1)
- CFLAR (CASP8 and FADD like apoptosis regulator)
- COPZ1 (coat protein complex I subunit zeta 1)
- DDX28 (DEAD-box helicase 28)
- DRD1 (dopamine receptor D1)
- EHMT1 (euchromatic histone lysine methyltransferase 1)
- ENO1 (enolase 1)
- ENPP1 (ectonucleotide pyrophosphatase/phosphodiesterase 1)
- FOS (Fos proto-oncogene, AP-1 transcription factor subunit)
- GABRB3 (gamma-aminobutyric acid type A receptor subunit beta3)
- HES1 (hes family bHLH transcription factor 1)
- HLA-DRA (major histocompatibility complex, class II, DR alpha)
- IDUA (alpha-L-iduronidase)
- IGHM (immunoglobulin heavy constant mu)
- IL16 (interleukin 16)
- KLF9 (KLF transcription factor 9)
- LCK (LCK proto-oncogene, Src family tyrosine kinase)
- MELK (maternal embryonic leucine zipper kinase)
- MPP3 (MAGUK p55 scaffold protein 3)
- MS4A12 (membrane spanning 4-domains A12)
- PDE4DIP (phosphodiesterase 4D interacting protein)
- PRR14 (proline rich 14)
- QKI (QKI, KH domain containing RNA binding)
- RAE1 (ribonucleic acid export 1)
- TBC1D1 (TBC1 domain family member 1)
- TSNAXIP1 (translin associated factor X interacting protein 1)
- XK (X-linked Kx blood group antigen, Kell and VPS13A binding protein)
- ZNF783 (zinc finger protein 783)
- ZNF787 (zinc finger protein 787)
- ZNF79 (zinc finger protein 79)
- ZNHIT2 (zinc finger HIT-type containing 2)
- ZNHIT3 (zinc finger HIT-type containing 3)
- ZNHIT6 (zinc finger HIT-type containing 6)
